Experiment: HSF1 KD HUMAN GSE3697 CREEDSID GENE 2093 UP
Species: Homo sapiens
Database: ChEA3 benchmark signatures
Content: genes that go up after a single transcription factor is knocked out, knocked down or overexpressed (GEO study)

Genes (191):
AATF, ACSL4, ALPP, ANKH, ANP32A, ARHGDIA, ASNS, ASXL2, ATF3, BAG6, BAMBI, BIK, BMI1, C10orf95-AS1, CALR, CAPN15, CAPRIN2, CBFB, CCDC47, CCNJ, CDC42EP1, CDK8, CEP83, CHAC1, CNN1,
CNOT3, COPS7B, CPOX, CRY1, CTDNEP1, DCP2, DEXI, DGKZ, DKK1, DNAAF2, DNAJC2, DNAJC7, DUSP10, EFHD2, EFR3A, EIF5A, EN1, EPPK1, ERF, EYA4, F3, FAM193B, FKBP10, FOSL1, FOXD1,
G6PD, GABRE, GAGE12C, GATA6, GATAD2A, GNG10, GNL2, GPN3, GRAMD2B, GREM1, GRINA, GTF2H4, HDAC2, HERC5, HIRA, HMGA1, HMGA2, HMGCS1, IER3IP1, IFRD1, IL32, INHBC, INPP4B, INPP5A, IRF2BP1,
KDM1A, KHSRP, KIF23, KIFC1, KIN, KRT14, KRT16, KRT17, LHX6, LMNB1, MAFF, MAP1S, MAP2K3, MARCKS, MARCKSL1, MAZ, MDK, METTL5, MID1IP1, MIPEP, MRPL19, MRPL2, MRS2, MSL2, MTA2,
MTHFD2L, NEK7, NSMF, NUAK1, ODC1, OLR1, OPHN1, OTUD3, PELP1, PEX5, PGAP6, PLCB4, PMCH, POLR1G, PPDPF, PPP1R13L, PRR16, PTBP2, PTPRZ1, PUS7, PXN, RAC3, RASGRP1, RBM3, RBM38,
RBP1, RCC1, RHOB, RNF19B, RNF2, RPIA, RPL27A, RPL38, RPS6KA4, RRAGB, RRN3, RRS1, SACM1L, SACS, SAFB2, SAT1, SAV1, SCG5, SDAD1, SEPTIN9, SERINC5, SF3A2, SF3A3, SF3B4, SINHCAF,
SLC25A15, SLC27A2, SLC6A8, SMARCD1, SMN2, SMYD5, SNRPE, SOX13, SP3, SPRY2, STEAP3, SULT1E1, SUPV3L1, SYDE1, TAF1A, TFB2M, TLN1, TMA16, TMEM158, TMEM39B, TNNC1, TPM4, TRIM28, TSNAX, TUFT1,
TVP23B, TXN, UBE2S, VLDLR, VTI1B, WDR43, WSB2, XAB2, YWHAE, ZFP36L1, ZNF106, ZNF140, ZNF23, ZNF468, ZNF580, ZYX
